DSG2
Homo sapiens, Harmonizome dataset LINCS L1000 CMAP CRISPR Knockout Consensus Signatures

desmoglein 2. Desmosomes are cell-cell junctions between epithelial, myocardial, and certain other cell types. This gene product is a calcium-binding transmembrane glycoprotein component of desmosomes in vertebrate epithelial cells. Currently, three desmoglein subfamily members have been identified and all are members of the cadherin cell adhesion molecule superfamily. These desmoglein gene family members are located in a cluster on chromosome 18. This second family member is expressed in colon, colon carcinoma, and other simple and stratified epithelial-derived cell lines. Mutations in this gene have been associated with arrhythmogenic right ventricular dysplasia, familial, 10. [provided by RefSeq, Jul 2008] (NCBI Entrez Gene Database, 1829)

Link: https://ncbi.nlm.nih.gov/gene/1829
Set type: gene perturbation
Association: gene-gene associations by differential expression of gene A following perturbation of gene B
Measurement: gene expression by L1000 assay

Increased expression (250):
RPS4Y1, ZBTB18, KIF20A, TMSB15A, KIF14, NTS, POLE2, THAP12, CCNB1, ADO, NXN, NUSAP1, ZNF395, DLGAP5, KDM5D, SPC25, HADHA, NRGN, EIF1AY, GTSE1, OLFM1, RACGAP1, LBR, PCP4, CAMKK2,
DEGS1, FBXO21, NMU, CYP2B6, FASN, CNPY3, FOXM1, RNASE1, HS2ST1, ABCC4, MAD2L1, SFTPB, ASPM, PPP3CA, DCXR, ENO2, IMPA2, DBF4, SELENOP, CDCA3, HMGB3, NCAPD3, LPCAT1, FBXO5, NEK2,
LMNB1, AKR7A2, CIT, NHS, SLC37A4, SAC3D1, CYP2A6, BIRC5, CD320, ITGAE, RUFY3, CCNA2, STMN1, TRMT5, SUV39H1, LSM6, NUP85, KIF18B, CDC45, GSTT1, PLK1, TGFBR3, MCM6, H2AX, EMP2,
ECI2, NUCKS1, NEIL3, MRTFB, CKAP2, FEN1, B3GNT1, NPM3, OLFM4, NIPSNAP2, HMMR, OGFOD3, SORL1, CHN2, INSIG1, CCP110, OIP5, CDKN2C, FUT1, ALDH1A2, PLA2G12A, PDP1, ANPEP, SFTPA2, HOXD1,
PSRC1, RERE, NDC80, KLHL23, CBX1, CSTF2T, ATF1, PRKAR1A, LAMP5, ACSL5, KIF11, IPO9, AGPAT5, TPI1, PIMREG, RAD51AP1, HELLS, USP13, HMGB2, TMX1, ANGEL2, FANCG, RPA1, CCNB2, PHTF2,
TRAPPC4, ECT2, TIMELESS, DCK, WWC3, TMEM106C, GPM6A, ALDOC, NECTIN3, RAPGEF5, ICMT, SLIT2, DEK, PBK, KIF15, PTCH1, PRC1, TOP2A, ASRGL1, SRGN, LIG1, ANP32E, NCAPD2, CDC7, CXCR4,
SPON1, C4BPA, ILF2, FZD2, SUZ12, SCAND1, ACTL6A, AKAP7, DEFA5, PPP3CB, SNRNP25, ESPL1, RMI1, USP1, CDKN3, KLHDC2, ABHD17A, LRP8, DEPDC1, NSL1, VDAC3, SSX2IP, ZNF22, ARL6IP1, AURKA,
TCFL5, NOL11, AMD1, MAP2K6, DDAH1, DDX39A, PMM2, TACC3, DCP2, TEX30, LY6E, HMGN5, TNFSF13B, SGMS1, GUSB, FABP6, LMNB2, TK1, BUB1, TROAP, RAD21, KIF1B, BMPR1A, PRKCB, ANOS1,
SLC25A15, ABHD6, MFHAS1, ARPP19, TMEM126B, DPM3, C1orf115, SLC26A2, CHN1, CYCS, ELOVL6, PSIP1, PDGFC, CUX2, TARDBP, MAT2A, TMPO, TCF21, CDK1, ARG2, HS3ST1, TMEM158, PRRC2A, NEMP1, ZDHHC17,
SELENOF, HMGN2, SUMO3, COPS4, SRSF7, STXBP6, CNNM3, SKP2, ATP5ME, EDRF1, RNASEH2A, CPS1, DSCC1, BRCA1, HMGB1, IL18RAP, TEAD4, ACAT2, SRP9, NUP160, APPL1, NELL2, G3BP2, SMC3, RSBN1

Decreased expression (249):
ATF3, XIC, CDKN1A, HSPB1, TM4SF1, KRT7, IFI27, S100P, PERP, SERPINB2, CCN2, CRYAB, CSTA, HMOX1, EIF5A, ANXA1, DNAJB2, SLPI, AKR1B10, ISG20, MVP, GADD45A, GABRP, ECM1, TRIM29,
SERPINB5, IFI6, RND3, ADM, RRAGD, CEACAM6, C1S, TGFA, ABLIM1, ASS1, GPRC5A, S100A8, FAIM, AHNAK2, DSG2, SERPINB1, LGALS3BP, TNFSF10, COG7, EMP1, EIF2S3, TNFAIP2, KRT14, HSPA1A, IFI44L,
IL1RN, MX1, ETHE1, S100A9, TRIM16, KRT16, TUFT1, AOC1, CHAC1, RIOK3, ZBED2, KRT6A, ID3, DUSP5, AKAP12, KLF4, HTRA1, MMP7, POLDIP2, IFIT3, GBP2, H2AC6, NRCAM, FXYD3, CXCL10,
KRT5, TNIP1, TMBIM1, TGFBI, SAT1, BHLHE41, TUBA4A, SCEL, HERC6, PSAP, INAVA, KRT6B, CRCT1, PLAU, SLC7A5, SPRR1B, FN1, ELL2, CTSD, SPRR3, SIK1, RELB, CTSS, WARS1, KRT23,
TNFAIP3, CA2, CEACAM1, TMEM45A, TNFRSF12A, LAMC2, MT1X, FGFBP1, PARP12, RAB11FIP1, RHCG, LBH, HSPB8, IRF1, CXCL5, IFIT1, MYOF, CXCL12, PTHLH, GPX3, TSPAN1, S100A14, SCGB2A2, NEBL, ABHD4,
GPNMB, FHL1, BIK, AMIGO2, TIPARP, LY6D, NT5E, LCN2, CLTB, HSPA6, KRT15, KLF2, CYBB, TMEM176B, RRP12, NUPR1, KLF5, NT5C2, C1QA, SSR3, DRC9, AZGP1, PDZK1IP1, NPIPB3, JUNB,
RGS13, DEPP1, SAMD9, CXCL8, SLC31A2, ANXA2P2, TAGLN2, TP53I3, MFAP5, FTH1, BMP2, MIR22HG, SWAP70, CEACAM5, SQSTM1, ZMAT3, CHP1, AK1, DSC2, RTCA, AKR1B1, SERPINE1, GM2A, INHBA, CXCL13,
PITX1, PADI2, PTP4A1, RIPK2, CRABP2, LYPD3, MALL, KRT81, SPRR1A, CA12, HTR2B, GCNT3, TRIM22, F3, MAFF, EPS8L2, ADGRE5, S100A2, ZKSCAN1, FABP4, UPP1, HMGCS2, PLAUR, PSMB8, KCTD5,
B4GALT4, MAP1LC3B, CEBPB, INPP4B, PSCA, BLNK, KYNU, LY96, PALLD, GDPD3, MAP4K4, LAMB3, ALDH3B1, CD59, SP100, RSAD2, LMNA, IL18, RCAN1, FXYD5, TPBG, TRAF3IP2, CTSE, P4HA2, RASA4,
CD14, ERAP2, IFRD1, ITGA6, UBE2L6, SP110, SLC18A1, FHL2, ALDH1A1, VWA5A, LPIN1, KLF6, FSCN1, S100A7, ELF1, SLC2A10, ABCC3, CYB5R1, ROBO1, SPINT1, TSPO, MKNK2, SIRPA, NEAT1
